CEP135
Homo sapiens, CM4AI KOLF21J CRISPRi Gene Perturbation Atlas, Harmonizome

Up-regulated genes (281):
RCN3, PLEK2, AGXT2, DCDC2C, FLACC1, CCR8, PHYHIP, MEIOC, BTBD18, EPOP, GDF10, AMY2B, CLTA, C1orf167, BRCA1, KCNJ15, ELK1, IHO1, SYTL3, AKAP13, C13orf46, SLC26A7, CD53, ARRDC4, MAMDC4,
SLC30A1, CA7, TBXA2R, CES3, ZNF324B, PPP1CA, GRIN3B, BCL3, WDR11, KCNG2, CYP1B1, RPL35A, ETNK2, RPLP0, LMO1, FAM47E, ZNF25, ZDHHC11B, GPR52, MPZ, EDN3, DHRS4, LCP2, KCNIP3, LRRC55,
GOLGA6B, CLEC1A, RSAD1, GRAMD2A, H2BK1, BEX3, KCNJ9, STYXL2, PRAM1, SUZ12, PTPN11, SENP6, TEX29, OAS1, LIG4, BAIAP2L1, ADIRF, MGARP, LECT2, FOXA2, GOLGA6L4, LYZL1, TYW2, METTL24, IL7R,
ERCC6L2, CLDN23, CCNO, TLR5, TMEM191C, ACAN, KCNH3, DNAJC5G, KCNJ3, PCDHA7, AKAP14, H4C9, IFIT2, KCNK15, LRATD1, BIN1, ANO9, GLT6D1, HHIPL2, HSF5, RGPD1, RPS12, PHPT1, RSKR, ZBTB24,
CCDC183, EIF4G2, INSM1, SMIM35, SAMD4A, FGF21, EOLA1, NKX1-2, GIPR, NOAZFP, KLHDC1, MPPED1, RPAIN, B3GALT4, FIMP1, RADX, SMIM38, PCDHGA1, ZNF792, HPCAL4, FNDC11, OLA1, GGT1, C11orf52, SUMF2,
ECEL1, TENT4B, CHRNB2, SSTR5, EEF1AKMT3, GREM1, DHRS2, DUSP8, MAP1A, BMP2, RPS25, ERLIN1, AZGP1, DXO, LOX, TEX11, NAA60, ALS2CL, CCDC60, SAFB2, BCAS1, CXCR5, FNDC5, STEAP1B, PNMA5,
MYO1A, REC8, FSD2, HLA-DMB, ABCG8, NBPF10, NMBR, OGFOD3, TEX48, C1orf74, DISP2, ABTB2, CHEK2, CLCN1, NTRK1, FAM219B, L3MBTL2, TMEM131, GJA9, RNF139, ALG10, VPS16, APIP, PRR33, IDO2,
TDRD7, CNBD1, HEATR9, SCO2, METTL18, TSLIG3C, CIST1, EIF3M, MCHR1, RAB3IP, TNS4, SLC22A8, NPNT, SAXO4, LRRC19, CD34, ATXN7L3, PLEKHA2, PTX3, NLRP10, CYP26A1, SLC35B4, VWC2L, LOC124902436, VSIG1,
EMCN, INO80E, CALHM3, ARHGAP30, CD164L2, KYNU, PCSK1, ERVV-2, FSTL3, IRGM, REXO5, OTOGL, STARD6, SLC25A20, CD1D, PCDHGA5, CYP2C19, FLNC, GNLY, PDE6C, PNPLA5, SATB2, RRP36, RPL3, PLCL1,
CELF5, DENND6B, OPN5, CCDC160, SBSPON, GYS2, OR2AG2, PLK5, RUMY2, CFAP53, SLC2A9, SBSN, PCDHB16, HBA2, GOLGA8N, AKAP5, RAB36, TERB1, NCAN, FAM110D, MEP1B, TLCD2, FOXQ1, TRAM1L1, ARGFX,
SLC51B, TRPA1, PGM1, ITGAL, TMSB10, CRYBA1, PPP1R14C, BRD8, GLIPR1L2, ZC3H18, MYO1H, CACFD1, PCDH12, TMEM171, PAGR1, CSAG1, CLNK, ETF1, LRRC36, PCDHB3, AMH, PNMA6F, PYGM, RPS11, AOC1,
ELL3, SZRD1, CD48, DRAM1, TRIM72, EPHX4
